Organism: Homo sapiens
Source: Harmonizome dataset CM4AI KOLF21J CRISPRi Gene Perturbation Atlas
Set type: gene perturbation
Association: gene-gene perturbation associations by differential expression of gene A following perturbation of gene B
Measurement: gene expression by RNA-seq

Increased expression (255):
ENKUR, OPRK1, TNFSF15, LTB4R2, CIMAP1B, C10orf67, GRM2, TDRD1, OR2A42, CES4A, PTGS1, KCNN4, CHRFAM7A, GNMT, CYP2C19, SERPINB8, IL10RA, PSORS1C1, ADAP1, GREM2, PPP1R3A, PDE7B, RBBP8NL, OXT, AANAT,
ENO4, ICOS, TTLL13, CAPN9, WNT8B, SPDYE11, C9orf152, TNFSF18, UBE2U, NEU3, SLC5A8, ADAD2, FAM216B, SPACA9, TGM7, TCN1, IL33, ASCL3, DCST2, IL1R1, NPC1L1, EBI3, ZNF804A, GSTT2, SPN,
CPLX3, LGALS9, ATOH7, PLAAT2, TGM4, ADGRG7, MYPN, MYH15, DMBX1, NPIPB9, NR1I3, ANXA13, GOLGA6L4, AGT, GAPDHS, APOBEC4, SLC11A2, LY6K, IMPG1, KHDC1L, PRDM6, MS4A3, PXDC1, PRR4, SPDYC,
IFIT2, DNMT3L, ZNF98, SPATA31C2, KRT20, GRXCR2, MGAT4C, GJB5, CSTL1, KCNJ9, KCNJ4, AKR1C2, OR51A7, GPR4, NTRK1, HRH4, INHBC, AKR7L, TBC1D3L, LRRTM2, SPAM1, PAX8, AGBL4, C20orf204, SH2D4B,
RSPH10B, DRD2, DRD5, PCDHGA3, P2RY13, COX7B2, GNG5B, SLC6A13, CD53, OAZ3, ADGRA1, AUTS2, SPAAR, SMIM23, OR10R2, CYP2A6, C2orf66, ADAM8, ISLR, CLDN16, COL17A1, CYTH3, MYLK2, ALDH3A1, DRC5,
LRTM3, IGIP, SERPINB4, GOLGA8N, DCN, DND1, GPR62, LOC124903372, KLK15, CHRNA6, H2BK1, ZGLP1, SCNN1B, PRSS38, PRSS33, ITGAL, CEBPA, H2AC19, DNAAF6, ADGRF1, CARNS1, CPO, EPX, MINAR2, PLEKHS1,
LPAR5, ZNF471, TBC1D28, SOFU1, KMO, KRT4, GAL3ST2, MEIOSIN, GRAP2, TICAM2, NLRC3, PRSS55, MRLN, LHFPL7, ACP4, H2BC3, LRRC46, ARMH2, CACNA2D4, FNIP2, MSH4, SPDYE18, HCLS1, TRIM24, SLC2A14,
RPS3, STEAP1B, RPL11, ACSL6, CDK14, MYSM1, NUCKS1, CIAPIN1, ZBTB2, ACTR3C, EXOC3, ARHGDIG, LRRC26, LHCGR, FAAH2, LURAP1, PTER, BBS9, LRPPRC, ANKRD53, OPRM1, NME8, ELAVL3, CYP26A1, GIP,
RBP2, SVIL, AASS, ACAD9, WDR83OS, RPL23, HMOX2, SLC29A2, RPS20, CRISPLD2, RYR2, HNRNPA2B1, APC, USP36, INPP5D, LIMD1, UBE3A, ZNG1F, JADE2, SNRPD2, TRIR, LRRC42, RPL32, FABP7, SNW1,
COL5A2, ARID2, PUM2, CPE, ZNF723, NECAP1, PHC2, RASEF, KIAA1143, ZNF519, SEMA6A, SLC16A2, ABHD12B, WDR19, NOM1, JADE1, GET3, YPEL3, LRRC40, CNMD, TRIP12, NR2C2, TOMM40, RPLP0, EML4,
GPR156, SAP30L, TUBB, SELENOS, NUP155

Decreased expression (148):
TENT5A BYSL ITGB3BP FRRS1 ABCG4 FAM167A PCGF1 COASY PCP4L1 CELA2B PSMB9 ARMCX6 SUCLG2 RASD2 KLHL6 USP50 LECT2 HTR3E ARHGEF38 LEF1 SH3TC2 FAM186A DNAH10 HSPB6 PTCD2
CFAP53 MYL3 ZMYND10 C5AR1 TIGD3 AMBP SLC35D3 UBE2L5 VCX3B CDH22 TNFSF13 SLA LOC124902694 CDC42EP4 LMX1B TUBB1 MAP6 GUCY2D CFAP141 SPINK9 GTF2A1L STKLD1 PCDHGA9 EMP1 CDK20
PARP10 CFAP61 PTGER4 COL8A2 ISYNA1 ATP5F1E RTL10 AAAS TZMP1 CKS1B LRATD1 BCAN PRDM5 POP4 RPAP2 MTIF2 SMC6 STK16 GEMIN5 SLC7A7 MORF4L2 ECHDC1 TMEM43 SSUH2 SLC16A14
MMP2 RPRML ADAM28 ZNF540 POU5F2 SNRK ATPAF2 MAPKBP1 REEP4 SMARCD2 PPME1 RNF19B SNX17 LMAN2 FAM78A DOCK1 HK2 GTF2H5 EXD3 CD2AP TUBG1 NPR2 PRSS8 INTS13 PLPP5
APOM RARG WDR27 EMILIN2 KIRREL1 THAP6 CPSF3 FBXO4 BCL6B TMTC2 ZNF219 CLNS1A GLI2 GAS1 MARS1 ZNF621 POC1A CPNE1 BCL2L1 COX7C NOXA1 SDHAF3 RAP2C CPSF1 MYBPC1
RAC1 ZNF274 DUT SPCS1 TBC1D7-LOC100130357 RNF7 INTS2 NUP37 USP21 ANKH SHISA9 TRMT1L RUVBL1 EIF4B NSRP1 FRMD1 FAAH PARPBP FZD2 CDKL2 UBQLN4 MYO5A ARC

Set: SETD1A
SET domain containing 1A. The protein encoded by this gene is a component of a histone methyltransferase (HMT) complex that produces mono-, di-, and trimethylated histone H3 at Lys4. The protein contains SET domains, a RNA recognition motif domain and is a member of the class V-like SAM-binding methyltransferase superfamily. [provided by RefSeq, Jan 2015] (NCBI Entrez Gene Database, 9739)
